BRD-A25736793_everolimus_HA1E_24_h_10_um
Homo sapiens, Harmonizome dataset LINCS L1000 CMAP Signatures of Differentially Expressed Genes for Small Molecules

Set type: small molecule perturbation
Association: gene-small molecule associations by differential expression of gene following small molecule perturbation
Measurement: gene expression by L1000 assay

Increased expression (48):
- 1060P11.3
- ABCC5 (ATP binding cassette subfamily C member 5)
- ACACB (acetyl-CoA carboxylase beta)
- APOD (apolipoprotein D)
- AREG (amphiregulin)
- AZGP1 (alpha-2-glycoprotein 1, zinc-binding)
- CD24 (CD24 molecule)
- CDKN1A (cyclin dependent kinase inhibitor 1A)
- CES1 (carboxylesterase 1)
- CFD (complement factor D)
- CNN1 (calponin 1)
- DHDDS (dehydrodolichyl diphosphate synthase subunit)
- DKK1 (dickkopf Wnt signaling pathway inhibitor 1)
- DST (dystonin)
- E2F2 (E2F transcription factor 2)
- FBLN1 (fibulin 1)
- GABRP (gamma-aminobutyric acid type A receptor subunit pi)
- GLUL (glutamate-ammonia ligase)
- GPC3 (glypican 3)
- HEY1 (hes related family bHLH transcription factor with YRPW motif 1)
- HLA-DPA1 (major histocompatibility complex, class II, DP alpha 1)
- HOXA5 (homeobox A5)
- KRT15 (keratin 15)
- KRT19 (keratin 19)
- KRT23 (keratin 23)
- MAGEA3 (MAGE family member A3)
- MAPKAPK3 (MAPK activated protein kinase 3)
- MEIS2 (Meis homeobox 2)
- MLPH (melanophilin)
- MOK (MOK protein kinase)
- OLFM4 (olfactomedin 4)
- PDK4 (pyruvate dehydrogenase kinase 4)
- PENK (proenkephalin)
- PLPP2 (phospholipid phosphatase 2)
- POSTN (periostin)
- PXMP2 (peroxisomal membrane protein 2)
- RAB4A (RAB4A, member RAS oncogene family)
- SERPINA3 (serpin family A member 3)
- SNCA (synuclein alpha)
- SORBS2 (sorbin and SH3 domain containing 2)
- SRPX (sushi repeat containing protein X-linked)
- SYNM (synemin)
- TCN1 (transcobalamin 1)
- TESC (tescalcin)
- TFF1 (trefoil factor 1)
- TFPI (tissue factor pathway inhibitor)
- UGCG (UDP-glucose ceramide glucosyltransferase)
- ZBTB18 (zinc finger and BTB domain containing 18)

Decreased expression (70):
PGK1, ADAMTS1, S100A9, TNC, CLEC2B, LMO3, PAX8, TNFAIP6, PDGFRA, WNT5A, MAPKAPK5, EGLN3, LOC100505650, TNS3, LMO4, PTGS1, CLIC5, GARS1, SRRM2, PLOD2, ALOX5AP, P4HA1, IGFBP5, BNIP3, IARS2,
HMGCS1, PI3, HOPX, SC5D, SCD, SLC2A3, FAM162A, SLC5A3, ENO1, IL1R2, HLA-DQA1, CFI, CBS, CD47, NDRG1, TMEM100, COXFA4L2, PGM1, BPHL, SLC2A1, FADS2, FADS1, NRN1, CP, XIST,
HILPDA, HSD17B12, KLK8, AK4, BCL2A1, CXCL8, HMOX1, PLTP, PHGDH, REXO2, LRIG1, SLC39A14, DDIT4, KLK10, MSMO1, CXCL14, NAT1, SPAG4, SLC7A5, SLC2A5
